Organism: Homo sapiens
Source: Harmonizome dataset NIBR DRUG-seq U2OS MoA Box Gene Expression Profiles
Set type: drug perturbation
Association: gene-drug perturbation associations by differential expression of gene following drug perturbation
Measurement: gene expression by RNA-seq

Increased expression (9):
- APRT (adenine phosphoribosyltransferase)
- RPL38 (ribosomal protein L38)
- COX6B1 (cytochrome c oxidase subunit 6B1)
- RPS15 (ribosomal protein S15)
- AEBP1 (AE binding protein 1)
- RNF181 (ring finger protein 181)
- HSPB1 (heat shock protein family B (small) member 1)
- CDC20 (cell division cycle 20)
- KRT81 (keratin 81)

Gene list: AB-61-VZ28_0.1uM
Dose=0.1uM, Phenylephrine, alpha1-Adrenoceptor Agonists;alpha1A-Adrenoceptor Ligands targeting ADRA1A (Novartis, 6041)
Link: https://pubchem.ncbi.nlm.nih.gov/compound/6041
